SERHL2
Homo sapiens, CM4AI KOLF21J CRISPRi Gene Perturbation Atlas, Harmonizome

Up-regulated genes (249):
A3GALT2, ABCB10, ABCG5, ABHD2, ADH1B, ADORA3, ADSS2, AGT, ANGPTL8, ANKRD33B, APOBEC3G, AQP1, ARHGAP20, ARK2C, ARMCX5-GPRASP2, ASCL2, ATF7, ATOH7, ATP13A5, BAHCC1, BAIAP2L1, BSND, BTG4, BTNL8, C20orf204,
C2orf66, C8G, CAMKK1, CASP4, CASQ1, CCER2, CCR8, CD19, CD209, CD226, CD34, CD79A, CDC7, CELA2A, CFAP276, CFP, CHMP3, CIMAP1B, CLDN34, CLEC14A, CLEC7A, CLEC9A, CPA5, CPHXL, CPLX4,
CRHBP, CRYBB3, CST7, CSTA, CYLC1, CYP19A1, CYP27B1, DCST2, DCUN1D2, DENND2B, DMRT1, DNAJC22, DUOX2, EIF2B5, EIF4A3, ELFN2, ELMOD3, ENPP3, ERI1, ERICH3, EXD3, FAIM2, FAM135B, FAM228A, FAM3B,
FAM90A26, FCER2, FGF18, FIGNL2, FOXA2, FOXP2, FRMPD1, GAA, GABRR3, GALNTL5, GART, GBA3, GBX2, GJA3, GJB3, GJD3, GNA15, GNRH2, GOLGA8K, GPAT2, GPD1, GPR183, GPRC5A, GZMM, H3-7,
HAND2, HCRTR1, HCRTR2, HCST, HELZ2, HIC1, HNF4A, HTR7, ICAM4, IGFL3, IRF1, IRX4, ITPKA, IZUMO1, JMY, KLHL1, KREMEN1, KRT80, KTN1, LAMB3, LAMP3, LAT2, LEF1, LGALS14, LIMS3,
LITAFD, LMO1, LOC122526780, LOC124903233, LOXL4, LRRC37A, LRRC73, LRTM1, LYZL1, MAGEB17, MAP2K2, MAPK11, MAPK6, MARF1, MEI1, MEIOB, MEPE, MFAP4, MGAT4A, MKNK2, MMP3, MORN5, MRPL17, MS4A15, MTHFR,
MTMR11, MUC22, MYBPHL, MYPN, NAA11, NCR3, NDUFAB1, NET1, NFAM1, NLRC4, NOTCH2NLB, NPIPB9, NRG2, NRGN, NXPH3, OOEP, OPRL1, OR10G3, OR14A2, OR1B1, OR2I1, OR56A3, OR6F1, OR8J1, PARD6G,
PAX3, PBX1, PCDHGA11, PCDHGB3, PIERCE2, PIK3R6, PKMYT1, PLAG1, PLK2, PLPP4, POPDC2, PPID, PRDM13, PRKAG1, PSKH2, R3HDML, RAB44, REXO5, RIMKLB, RNF113A, RNF39, ROBO4, RSAD2, RSPO1, SERPINA11,
SFPQ, SHISA8, SIAH3, SIGLEC1, SIGLECL1, SIRT4, SLC22A25, SLC23A1, SLC27A3, SLC35G5, SLC6A18, SLCO4C1, SMAD9, SMTN, SNAI2, SNPH, SPACA5, SPATA31E1, ST18, STPG3, STRA8, SULT1A2, TAF9B, TAS2R13, TBC1D26,
TBX3, TEX53, THAP3, TICAM1, TJAP1, TM4SF19, TMEM151A, TPPP3, TRIM15, TRIM7, TSPAN19, TSSK3, TTLL8, TYW3, TYW5, VTCN1, WDR64, WWP2, ZC3H11B, ZCCHC12, ZNF223, ZNF467, ZNF662, ZNF706
